Organism: Homo sapiens
Source: Enrichr library LINCS L1000 Chem Pert
Set type: genes differentially expressed after treatment with a drug or compound
Resource: https://clue.io/

Up-regulated or higher (44):
- DUSP6 (dual specificity phosphatase 6)
- BMP2 (bone morphogenetic protein 2)
- CRABP1 (cellular retinoic acid binding protein 1)
- QDPR (quinoid dihydropteridine reductase)
- ZFP36 (ZFP36 zinc finger CCCH-type)
- SIK1 (salt inducible kinase 1)
- ATF3 (activating transcription factor 3)
- HSPH1 (heat shock protein family H (Hsp110) member 1)
- ADRB2 (adrenoceptor beta 2)
- G6PD (glucose-6-phosphate dehydrogenase)
- ADM (adrenomedullin)
- RGCC (regulator of cell cycle)
- NQO1 (NAD(P)H quinone dehydrogenase 1)
- PROM1 (prominin 1)
- SLC5A3 (solute carrier family 5 member 3)
- CD9 (CD9 molecule)
- SORBS3 (sorbin and SH3 domain containing 3)
- AKR1C1 (aldo-keto reductase family 1 member C1)
- TKT (transketolase)
- CCP110 (centriolar coiled-coil protein 110)
- FAH (fumarylacetoacetate hydrolase)
- EMP1 (epithelial membrane protein 1)
- TSKU (tsukushi, small leucine rich proteoglycan)
- AKR1C2 (aldo-keto reductase family 1 member C2)
- MAN1A1 (mannosidase alpha class 1A member 1)
- HGD (homogentisate 1,2-dioxygenase)
- C2CD2 (C2 calcium dependent domain containing 2)
- RFX5 (regulatory factor X5)
- MT1M (metallothionein 1M)
- ADIRF (adipogenesis regulatory factor)
- GCLC (glutamate-cysteine ligase catalytic subunit)
- ID3 (inhibitor of DNA binding 3)
- HTATIP2 (HIV-1 Tat interactive protein 2)
- SCGB1A1 (secretoglobin family 1A member 1)
- CSGALNACT1 (chondroitin sulfate N-acetylgalactosaminyltransferase 1)
- TFAP2A (transcription factor AP-2 alpha)
- MSMB (microseminoprotein beta)
- COL6A1 (collagen type VI alpha 1 chain)
- TCF7L2 (transcription factor 7 like 2)
- TXNRD1 (thioredoxin reductase 1)
- EPCAM (epithelial cell adhesion molecule)
- MME (membrane metalloendopeptidase)
- KIF5C (kinesin family member 5C)
- AZGP1 (alpha-2-glycoprotein 1, zinc-binding)

Down-regulated or lower (79):
AFP AGT AK4 ALOX5AP C7 CALB1 CALML3 CD36 CDC45 CEACAM5 CEACAM6 CEBPA CEMIP CFI CLC CLIC3 COL1A1 COL1A2 COL3A1 CP CPVL CRYAB CSTA CXCL12 EIF5
ELP1 ENPP1 ERBB2 FABP1 FABP7 GGH GLUL GSTA4 HNMT IFITM1 IFITM3 IGFBP2 IGFBP4 IGKC IGKV1-5 IGL INPP4B KLK13 KLK7 LIPG LUM LYZ MAP4K4 MARCKS MARCKSL1
MICAL2 NUDCD3 ORM1 PEG3 PI3 PLAT PLBD1 PLN POLG2 POSTN PRG2 ROBO1 S100A12 S100A9 S100P SCAND1 SELENOP SERPINB1 SERPINF1 SGCB SLC24A3 SLC2A10 SLPI SNX11 SOX11
TCN1 TMEM176B WT1 ZNF91

Set: LJP006 HEPG2 24H-KIN001-043-0.37
